# 2-PMPA

Organism: Homo sapiens
Source: Enrichr library Proteomics Drug Atlas 2023
Set type: proteins whose abundance changes after treatment with a compound
Resource: https://www.nature.com/articles/s41587-022-01539-0

Up-regulated or higher (147):
ABHD17B ABITRAM ADAMTS14 AGFG1 ANKRD39 ARFGEF1 ARSK ASTE1 ATP9B ATXN7L3 AZGP1 B2M BCORL1 BET1 BORA BPTF BRCC3 CCNYL1 CEBPA CELSR3 CHMP4A CKS2 COL6A6 COX10 CPOX
CR2 CTNND2 DDAH2 DEAF1 DNAL1 DST DUOX1 EWSR1 EXTL2 FBXO17 FBXO42 FGFR1OP2 FKBP2 FRS2 GNG5 GSKIP ITGA3 ITGB3BP ITGB5 JUNB KHDRBS1 KLHL20 LBR LRIG2 MALSU1
MAN2C1 MARVELD3 MED17 MEST MGST3 MID1IP1 MKS1 MPDZ MTCH2 MYH2 NAF1 NAPB NDST1 NDUFAF6 NF1 NFYA NQO1 NUDT6 NXT2 OCIAD1 OGFOD3 OMA1 PAFAH1B2 PBLD PCSK9
PEX1 PGK1 PHETA1 POLD2 POLR1D PPP1R3D PPP3CB PRKACB PRPF4 PRSS8 PSMD10 PTK2B PUF60 RALGAPA1 RBM3 REEP5 RNF115 RNF139 RPL3 RPL30 RPL37A RPS21 SEL1L SERPINC1 SET
SINHCAF SLC25A6 SLC29A1 SLC35A4 SLC4A3 SLF2 SMARCD3 SNRPD1 SUMO1 SUPT3H SVBP SYBU SYDE1 TACO1 TAOK2 TBK1 TFCP2 TFDP1 THAP9 TMEM14C TNFRSF10D TRAPPC13 TREX1 TRIB3 TRMT61A
TSLIG3B TSPAN9 TTBK2 TYMS UBE3B UTP14C UTP23 WEE1 XDH XPNPEP3 ZBTB11 ZBTB7A ZCCHC24 ZDHHC18 ZDHHC6 ZMYND19 ZNF146 ZNF395 ZNF417 ZNF581 ZNF724 ZSCAN25

Down-regulated or lower (148):
- OTUB2 (OTU deubiquitinase, ubiquitin aldehyde binding 2)
- NRM (nurim)
- MFAP3L (microfibril associated protein 3 like)
- SNRPF (small nuclear ribonucleoprotein polypeptide F)
- CELSR1 (cadherin EGF LAG seven-pass G-type receptor 1)
- MOCS1 (molybdenum cofactor synthesis 1)
- PNPLA2 (patatin like domain 2, triacylglycerol lipase)
- SEMA3C (semaphorin 3C)
- TIAM2 (TIAM Rac1 associated GEF 2)
- NRBP2 (nuclear receptor binding protein 2)
- HSPA12B (heat shock protein family A (Hsp70) member 12B)
- RHOQ (ras homolog family member Q)
- PIK3CD (phosphatidylinositol-4,5-bisphosphate 3-kinase catalytic subunit delta)
- IGFBP5 (insulin like growth factor binding protein 5)
- PRKCB (protein kinase C beta)
- PCGF5 (polycomb group ring finger 5)
- HMG20A (high mobility group 20A)
- ZNF33A (zinc finger protein 33A)
- SAP30L (SAP30 like)
- CMC4 (C-X9-C motif containing 4)
- ADIRF (adipogenesis regulatory factor)
- ADCK1 (aarF domain containing kinase 1)
- ERBB4 (erb-b2 receptor tyrosine kinase 4)
- IL10RB (interleukin 10 receptor subunit beta)
- WDFY2 (WD repeat and FYVE domain containing 2)
- KLHL27 (kelch like family member 27)
- ETNK2 (ethanolamine kinase 2)
- ANTKMT (adenine nucleotide translocase lysine methyltransferase)
- SEMA4G (semaphorin 4G)
- ENTPD7 (ectonucleoside triphosphate diphosphohydrolase 7)
- CIRSR (corepressor of RBPJ and splicing regulator)
- PRCP (prolylcarboxypeptidase)
- ZNF616 (zinc finger protein 616)
- DNAJC5 (DnaJ heat shock protein family (Hsp40) member C5)
- NCOA4 (nuclear receptor coactivator 4)
- WSB1 (WD repeat and SOCS box containing 1)
- GID4 (GID complex subunit 4 homolog)
- USP20 (ubiquitin specific peptidase 20)
- ADCY6 (adenylate cyclase 6)
- SNX11 (sorting nexin 11)
- CCDC88A (coiled-coil and HOOK domain protein 88A)
- TNFAIP8 (TNF alpha induced protein 8)
- CDC26 (cell division cycle 26)
- ITGB2 (integrin subunit beta 2)
- LRRIQ1 (leucine rich repeats and IQ motif containing 1)
- TSPAN3 (tetraspanin 3)
- CDK14 (cyclin dependent kinase 14)
- BLOC1S4 (biogenesis of lysosomal organelles complex 1 subunit 4)
- MCM9 (minichromosome maintenance 9 homologous recombination repair factor)
- HSBP1 (heat shock factor binding protein 1)
- LAMA3 (laminin subunit alpha 3)
- DAP (death associated protein)
- ATP1A4 (ATPase Na+/K+ transporting subunit alpha 4)
- RGP1 (RGP1 partner of RAB6A GEF complex)
- RASSF2 (Ras association domain family member 2)
- EEF1A1 (eukaryotic translation elongation factor 1 alpha 1)
- ALYREF (Aly/REF export factor)
- NFKBIE (NFKB inhibitor epsilon)
- ZBTB47 (zinc finger and BTB domain containing 47)
- ANKRD13D (ankyrin repeat domain 13D)
- MPZL2 (myelin protein zero like 2)
- ZMYM5 (zinc finger MYM-type containing 5)
- ZNF3 (zinc finger protein 3)
- TMEM102 (transmembrane protein 102)
- IER3IP1 (immediate early response 3 interacting protein 1)
- HLA-B (major histocompatibility complex, class I, B)
- TMEM126B (transmembrane protein 126B)
- DOLPP1 (dolichyldiphosphatase 1)
- ZYG11B (zyg-11 family member B, cell cycle regulator)
- IFI30 (IFI30 lysosomal thiol reductase)
- RITA1 (RBPJ interacting and tubulin associated 1)
- SON (SON DNA and RNA binding protein)
- TMTC4 (transmembrane O-mannosyltransferase targeting cadherins 4)
- PHC1 (polyhomeotic homolog 1)
- STEAP2 (STEAP2 metalloreductase)
- IFT70A (intraflagellar transport 70A)
- FUNDC1 (FUN14 domain containing 1)
- HLA-F (major histocompatibility complex, class I, F)
- SLC25A29 (solute carrier family 25 member 29)
- CHMP3 (charged multivesicular body protein 3)
- TIMP1 (TIMP metallopeptidase inhibitor 1)
- ZNF672 (zinc finger protein 672)
- RETREG2 (reticulophagy regulator family member 2)
- ASPHD2 (aspartate beta-hydroxylase domain containing 2)
- PLEKHA3 (pleckstrin homology domain containing A3)
- TMCC1 (transmembrane and coiled-coil domain family 1)
- EPHX4 (epoxide hydrolase 4)
- PLK2 (polo like kinase 2)
- HIF1A (hypoxia inducible factor 1 subunit alpha)
- LSM5 (LSM5 homolog, U6 small nuclear RNA and mRNA degradation associated)
- TANGO2 (transport and golgi organization 2 homolog)
- CCDC102A (coiled-coil domain containing 102A)
- SEPSECS (Sep (O-phosphoserine) tRNA:Sec (selenocysteine) tRNA synthase)
- ZNF525 (zinc finger protein 525)
- ITPR1 (inositol 1,4,5-trisphosphate receptor type 1)
- CCSER2 (coiled-coil serine rich protein 2)
- NTHL1 (nth like DNA glycosylase 1)
- PXYLP1 (2-phosphoxylose phosphatase 1)
- MIGA2 (mitoguardin 2)
- LAMA1 (laminin subunit alpha 1)
- CLN8 (CLN8 transmembrane ER and ERGIC protein)
- ATMIN (ATM interactor)
- GAPDH (glyceraldehyde-3-phosphate dehydrogenase)
- DNAJC10 (DnaJ heat shock protein family (Hsp40) member C10)
- MYH6 (myosin heavy chain 6)
- ZNF174 (zinc finger protein 174)
- ARHGAP28 (Rho GTPase activating protein 28)
- TTL (tubulin tyrosine ligase)
- CHTF8 (chromosome transmission fidelity factor 8)
- ACTBL2 (actin beta like 2)
- DDX60 (DExD/H-box helicase 60)
- RNASE4 (ribonuclease A family member 4)
- FBXO33 (F-box protein 33)
- VMA21 (vacuolar ATPase assembly factor VMA21)
- CHKB (choline kinase beta)
- ATG4D (autophagy related 4D cysteine peptidase)
- RNF13 (ring finger protein 13)
- SEPTIN4 (septin 4)
- SLC25A16 (solute carrier family 25 member 16)
- DNAJB2 (DnaJ heat shock protein family (Hsp40) member B2)
- NDEL1 (nudE neurodevelopment protein 1 like 1)
- LIME1 (Lck interacting transmembrane adaptor 1)
- GSTO2 (glutathione S-transferase omega 2)
- USP27X (ubiquitin specific peptidase 27 X-linked)
- OTULINL (OTU deubiquitinase with linear linkage specificity like)
- RELT (RELT TNF receptor)
- DNAJC30 (DnaJ heat shock protein family (Hsp40) member C30)
- GCH1 (GTP cyclohydrolase 1)
- ALS2CL (ALS2 C-terminal like)
- HGFAC (HGF activator)
- TLR3 (toll like receptor 3)
- LTBR (lymphotoxin beta receptor)
- RNF220 (ring finger protein 220)
- CCDC43 (coiled-coil domain containing 43)
- PLXNA3 (plexin A3)
- OGFRL1 (opioid growth factor receptor like 1)
- EIF5A2 (eukaryotic translation initiation factor 5A2)
- MID2 (midline 2)
- ZNF670 (zinc finger protein 670)
- SUPT7L (SPT7 like, STAGA complex subunit gamma)
- RAB30 (RAB30, member RAS oncogene family)
- RAET1G (retinoic acid early transcript 1G)
- SH2B1 (SH2B adaptor protein 1)
- ERO1B (endoplasmic reticulum oxidoreductase 1 beta)
- CEBPZOS (CEBPZ opposite strand)
- MED10 (mediator complex subunit 10)
- AP4S1 (adaptor related protein complex 4 subunit sigma 1)
- ERI3 (ERI1 exoribonuclease family member 3)
